Organism: Homo sapiens
Source: Enrichr library LINCS L1000 Chem Pert
Set type: genes differentially expressed after treatment with a drug or compound
Resource: https://clue.io/

Up-regulated or higher (45):
GPER1, CGREF1, NPAS1, CCL19, GABRA4, EIF1AX, AKR1C1, FBXO11, EPHB2, ALDH7A1, CDC14B, NOSIP, EDEM1, CRB1, BLOC1S1, HESX1, EPB41L2, TATDN2, BTBD7, ATF2, KBTBD11, EIF3G, GNB1L, CUL4B, HNRNPH2,
AP2S1, AK2, ATP5MG, UTP25, FUT9, CCDC33, GPATCH8, C11orf71, DENR, ATXN7L1, CLN5, DSC3, DYNLT3, GNA11, CYP2A6, CAPNS1, P2RY13, ATG12, CASP10, MOG

Down-regulated or lower (59):
ADCK2, ADSL, ADSS2, ATP5MJ, AVEN, B4GALT7, BNIP3, BTD, BZW1, CALCRL, CAT, CCHCR1, CDK10, COPS7B, CORO1A, DPT, ECEL1, FGF14, GRIN1, GSTZ1, HMOX1, HUWE1, IGFBP1, IL17RC, ITCH,
KDM4B, KIF2A, LAMB4, LDAH, LSM14A, MELK, MTA2, NOS2, NPEPL1, NQO2, NSUN6, OPRM1, PKLR, PLXDC1, PLXNA1, PPIA, PPP1R14B, PRX, PSMB1, RAB4A, REEP4, RPA1, RPL18, RREB1, SLC26A1,
SLC27A3, SLC29A1, SLC3A2, TADA3, TMT1A, TRAM2, TRPM3, WASF3, ZNF586

Gene set: CPC015 A549 24H-triamterene-10.0
